Organism: Mus musculus
Source: Enrichr library HDSigDB Mouse 2021
Set type: gene signatures collected for Huntington's disease research
Resource: https://www.hdinhd.org/

Genes (1058):
Med6 Nsmaf Morf4l2 Prpf4b Usp25 Nucb2 Nipa1 Orc4 Hnrnpdl Rtca Spg11 Tbc1d31 Paip2 Ifnar1 Golm2 Trim23 Impa1 Mob4 Far1 Fzd6 Setdb2 Scrn3 Cul4a Csde1 Chd1
Heatr5b Pum2 Dnajc2 Arhgdib Arhgef12 Taf5 Ipo7 Carf Mettl15 Slf1 Cul2 Mysm1 Smurf2 Leprot Map3k7 Ddx52 Ptprk Med14 Zdhhc2 Gria3 Stk3 Add3 Jrkl Clock Abi1
Ctr9 Taf1a Kdm4c Cpne3 Idi1-ps1 Cbr4 Srsf4 Ttf1 Tmtc3 Hsph1 Eif3a Klhl24 Mlh3 Dhx36 Pik3ca Wasl Mfap3 Ddx18 Topors Ift88 Tet2 Atxn7 Aggf1 Dbt Ppp2r3c
Cul4b Vim Mier3 Rybp Ubr2 Eif1ax Vps26a Cul5 Tcaim Sgcb Lrpprc Optn Myo6 Acbd5 Rora Synj2 Cnot7 Coch Lancl1 Krr1 Sec24d Mapk6 Plekha8 Runx1t1 Ap5m1
Srsf10 Sh3yl1 Jhy Map3k20 Ptk2 Fez2 Cav2 Ehhadh Dop1a Rnf170 Col3a1 Itgav Api5 Hdac2 Ugp2 Cdk13 Gfpt1 Spast Yes1 Gna13 Dkk3 Dnajb4 Stag1 Cmpk1 Fryl
Smarca5 Slc5a3 Gtf3a Malat1 Cirbp Sar1b Mtrex Plod2 Smarca1 Ccdc14 Hnrnph2 Mkln1 Thumpd1 Sclt1 Kansl1l Wdr19 Fbxo11 Lum Strn3 Trim2 Gmfb Atp7a Smad4 Itpr2 Nexn
Negr1 Tpr Ube2w Clint1 Zc2hc1a Scp2 Cryzl1 Pik3r3 Larp1b Pias2 Cenpe Uaca Rbbp6 Tex9 Rsrc1 Ggps1 Dipk1a Nr2c1 Dmxl1 Suz12 Rab11fip2 Dek Txnl1 Mtdh Atf1
Kbtbd7 Picalm Srp72 Fmr1 Smc4 Dyrk2 Chm Hnrnpa3 Pcnp Rxylt1 Bcl11a Spag9 Slc8a1 Stat1 Fgfr1op2 Fam8a1 Acbd3 Zmynd8 Fubp1 Prkd3 Gin1 Carmn Ids Ptger3 Gpatch11
Atp11b Scamp1 Smc3 Stx7 Kif5b Map3k2 Cplane1 Kif2a Cilk1 Sspn Lrig2 Setx Mfn1 Sp100 Tdrd3 Ythdf3 Hook3 Pappa Pms1 Ssb Rasa2 Anxa1 Fam161a Ssx2ip Itgbl1
Sfpq Ptpro Kdm1a Bclaf1 Ppip5k2 Slc39a6 Yaf2 Fpgt Capza1 Ppp1cb Tbk1 Rufy2 Cep43 Kat2b Sf3b1 Rnf13 Aimp1 Fndc3b Dennd4c Traf5 Tardbp Azin1 Rida Psmd12 Wrn
Ccnt2 Mllt3 Htr2a Gnai3 Clip1 Agps Dennd4a Ddx50 Mid1 Vamp7 Rbbp8 Fktn Mcph1 Oga Tdp2 Rel Aff4 Arid4a Sepsecs Bivm Ica1l Fkbp5 Trdmt1 Glipr1 Agl
Foxp1 Ccnl1 Avl9 Pex1 Pja2 Eif5 Pdhx Cep57 Smchd1 Spop Gpbp1l1 Hbp1 Mdh1 Kat6b Irak3 Ror1 Itsn1 Marchf6 Pcyox1 Tcaf1 Prkaa1 Ccsap Sptlc2 Phtf1 Cnot4
Cyp1b1 Psd3 Ranbp2 Jak2 Atf2 Vcpip1 Capn7 Ppp1r2 Pikfyve Foxn2 Trim13 Bmi1 Tead1 Pde4dip Vamp4 Arhgap12 Sec63 Dnm1l Ttc9c Chpt1 Bbx Ro60 Phkb Inpp5f Socs5
Tnrc6a Ankrd28 Ccnc Csad Jpx Sec31a Blzf1 Hmgcr Stc2 Ppp2r5e Hnrnpd Abce1 Wdhd1 Prkaa2 Tnpo1 Lrrfip1 Msrb3 Elf2 Fgf7 Zbtb1 Fbxo9 Pgm2l1 Zfyve16 Arhgap5 Ift80
Nphp3 Txndc9 Plag1 Ccdc82 Ppp2r3a Paqr3 Apc Cep112 Golga4 Usp34 Ccdc90b Stk38 Rbak Ddx6 Ppp4r3b Map4k4 Mtm1 Fastkd2 Me1 Eml4 Usp1 Bptf Vmp1 Tcf4 Fus
Zkscan7 Raf1 Kidins220 Myo5a Crot Rbpj N4bp1 Arid2 Dpyd Hipk3 Ttbk2 Acap2 Septin2 Strn Ralgapa2 Cspp1 Armcx4 Lig4 Ttc3 Dab2 Trappc8 Glrb Frmd4a Vps13b Dync2h1
Aldh1l2 Atf6 Tpp2 Sptlc3 Usp32 Ptbp2 Upf2 Ttll5 Pdcd6 Mthfs Gtf3c3 Anapc10 Cmtm6 Zbtb38 Wdr47 Tmem67 Man2a1 Pik3c2a Fam120a Helq Fhl1 Birc2 Kif3b Nsun3 Atg2b
Zfr Arl1 Atxn3 Rprd1a Antxr2 Cdk6 Elk4 Septin11 Herc4 Usp9y Diaph2 Nf1 Rsu1 Lrrc40 Itgb8 Ubl3 Cdc42se2 Snx1 Myof Cbfa2t2 Nudt12 Slc25a40 Ireb2 Alcam Tcea1
Calcoco2 Dync1li2 Zc3h15 Slc25a27 Xrn1 Zeb2 Smc2 Cops2 Rasa1 Dennd10 Terf1 Fgd6 Sbf2 Riox2 Mier1 Itprid2 Wwtr1 Shoc2 Cep162 Crebrf Napb Mmut Il6st Socs6 Usf3
Rbm6 Sec24b Mycbp2 Nktr Cep295 Nrip1 Scaf11 Trim52 Fgf1 Ptpn11 Polk Rbm33 Slc10a7 Cep350 Fgf2 Nav2 Adam10 Ddx46 Adam9 Ago4 Eif5b Nol3 Actr3 Hnrnph3 Nrg1
Psmc2 Sec62 Ppm1a Cntln Med13 Lnpep Rbmx Bcas2 Phc3 Akap9 Pigk Pcm1 Abca1 Uevld Ankrd13c Alg13 Arap2 Tmx4 Mga Ptpn13 Ctnnb1 Nbn Uchl3 Nipbl Kat6a
Vps41 Ppp3ca Ptprg Enah Apaf1 Hnrnpu Dlg1 Ercc5 Ptbp3 Abcd3 Psip1 Ppid Ssbp1 Ctso Dock5 Macroh2a1 Rps6ka3 Chd2 Stau2 Pou2f1 Cfap69 Fcho2 Atp6v1c1 Psmd1 Ylpm1
Tia1 Pdlim7 Hltf Tgds Atad2b Rnf141 Copb1 Brwd1 Nipsnap2 Tsnax Plekhm3 Ccser2 Srsf3 Zscan30 Zfp82 Txlng Rest Elmod2 Pabpn1 Ubr5 Mbnl1 Golgb1 Katnbl1 Wwc2 Tank
Oxtr Mios Slc25a36 Rngtt Txnip Gspt1 Dcaf8 Helz Lrp6 Mphosph9 Mib1 Cblb Srek1ip1 Rad21 Zmym2 Slc2a13 Xiap Hnrnpa2b1 Kntc1 Mdm2 Baz2b Rpap3 Prkacb Eif2s1 Ube2d3
Nr3c1 Zmat3 Golim4 Cnst Zcchc7 Slf2 Prdm5 Dst Tmx3 Mynn Gpatch2 Caprin2 Arfgef1 Ext1 Fam3c Tent2 Chml Luc7l3 Thrb Zmym5 Tab3 Gnaq Rb1cc1 Epb41 Mrpl19
Mtr Pak2 Hectd2 Vps35 Actr2 Pi4k2b Slc4a7 Cln5 Nckap1 Tom1l1 Gk5 N4bp2l2 Pnn Mob1a Plcb4 Pon2 Kin Bzw1 Uspl1 Pbx3 Selenoi Synj1 Papolg Slc26a2 Dennd1b
Ankrd26 Cd46 Tmed5 Rnmt Mars1 Asph Smad1 Paxbp1 Hsdl2 Mef2a Acta2 Krit1 Sacm1l Usp46 Gcc2 Rabgap1l Fer Smad5 Zfx Clcn3 Dnajc24 Cast Atg5 Zfp37 Nemf
Casp8ap2 Iqgap1 Rabgap1 Wbp4 Meg3 Filip1l Magi1 Mpdz Mknk1 Ncoa7 Tsc22d2 Rb1 Zbtb11 Dnttip2 Chic1 Cwf19l2 Ubxn4 Cse1l Arhgap29 Slc12a2 Ctnnal1 Tmem267 Socs4 Cep290 Snrpn
Map3k13 Tasor2 Naa16 Cops8 Pten Acsl3 Usp14 Cept1 Man1a2 Zbtb26 Msh3 Hs2st1 Rnf6 Rbmxl1 Slc30a9 Wsb1 Ccdc88a Itfg1 Pura Acadm Recql Ddx3y Dnajc13 Suco Tacc1
Manea Ddx21 Tax1bp1 Rbm39 Rabep1 Fam13a Ncoa2 Cep120 Fbxo7 Meis1 Mtmr9 Usp8 Igf2bp3 Fancm Tmem135 Ctdspl2 Dio2 Cpsf6 Mia3 Lacc1 Vcan Zmym6 Zfc3h1 Ythdc2 Spocd1
Prss23 Lyst Fbxw2 Pelo Kdm1b Nmrk1 Hectd1 Zbtb44 Snapc1 Rps6kb1 Topbp1 Rdx Cldnd1 Cbx3 Pex13 Utp14a Dynlt3 Lifr Acadsb Phf21a Tgif1 Rapgef6 Ccp110 Phf14 Usp9x
Ecm2 Braf Tbc1d8b Rbms1 Kbtbd6 Atm Rad17 Kmt2c Hmgb1 Srek1 Sycp2 Nav3 Cald1 Taf2 Apol6 Slk Prkab2 Upf3a Zbtb20 Hat1 Rictor Slc7a11 Tlk1 Cep57l1 Uba6
Capza2 Uqcrc2 Rab21 Zc3h11a Psmc6 Map4k5 Palld Appbp2 Edn1 Gca Snrnp48 Bach1 Fam98b Hnrnpll Ralgapa1 Mipol1 Hspa4l Zfp2 Prkar1a Trappc13 Rsrc2 Mtf2 Rtn4 Atf7ip Chmp2b
Prrg1 Satb1 Mtif2 Hnmt Pdcd4 Nfe2l2 Pcnx4 Ikzf2 Syde2 Uty Osgin2 Rbm25 Larp4 Ide Ppp2r5c Tbc1d12 Ftx Emc2 Rufy3 Mbtd1 Hsp90b1 Pawr Uso1 L3mbtl1 Srpk2
Gtf2h1 Stag2 Mis18bp1 Lrch3 Numb Nedd1 Gls Ppp1r12a Cfap97 Ktn1 Tcerg1 Lepr Gcnt1 Sox6 Sel1l Psmb7 Bend6 Senp6 Sdccag8 Prkg1 Cd302 Pdlim5 Elovl6 Fas Arhgef7
Zc3h14 Slc22a3 Triqk Hdx Adamts5 Crk Cdc42bpa Thoc1 Pcf11 Ndufb8 Edrf1 Marchf7 B3galnt2 Gtf2a1 Aasdhppt Septin7 Dnai4 Kdm6a Fndc3a Stam2 Ggnbp2 Ddx3x Ptpn4 Zkscan1 Lins1
Pik3c3 Ccdc66 Mbnl2 Clk4 Bmpr1a Prune2 Fbxo28 Tnrc6b Cggbp1 Aox1 Fxr1 Tra2a Smim13 Cebpz Dnajc3 Cep128 Trpc1 Creb1 Rp2 Bcap29 Sh3d19 Vrk2 Srsf5 Stxbp4 Vbp1
Kdm5a Nlgn1 Emsy Sucla2 Twf1 Ints10 Prkx Nub1 Eea1 Dmtf1 Rmdn2 Sp4 Cwc27 Rps24 Snx2 Sos1 Gab1 Eps8 Lpgat1 Mllt10 Zcchc10 Ss18 Ccnb2 Ahr Xaf1
Mia2 Cdc40 Ercc6 Klf12 Kpna4 Trnt1 Malt1 Naa15 Klhdc1 Ptpn12 Stxbp3 Slc35a1 Rab3gap2 Wapl Hpf1 Ddr2 Naca Pdk4 Slc35a3 Snx13 Nek1 Stk17b Akap11 Yme1l1 Srsf7
Pdcl Ap1s2 Cand1 Vps50 Eif4g3 Xrcc4 Armc8 Csnk1a1 Dnaja1 Dzip3 Cd2ap Atl2 Nfat5 Arid5b Col1a2 Fntb Rfc1 Cog3 Sh3bgrl Rev3l Vps8 Fam76b Pum3 Crebzf Ahctf1
Hibch Nbeal1 Phip Matr3 Angpt1 Phtf2 Cep135 Slc33a1 Srsf11 Tbc1d32 Ndufa5 Mpc2 Parva Dtwd1 Cep170 Mrps14 Vezt Rock2 Pds5b Ogt Ccdc91 Fn1 Btg1 Ugcg Zmym4
Adgrl2 Lpp Snapc3 Sike1 Epg5 Dync2li1 Rbm15 Uggt2 Srsf1 Lman1 Epm2aip1 Ints6 Nap1l1 Btbd8 Hnrnpa1 Cul3 Rhoq Snx4 Zbtb6 Phactr2 Arhgef10 Phf20l1 Rbms3 Fan1 Dicer1
Eif4a2 Asf1a Cep70 Mark3 Akap10 Atg12 Pafah1b1 Klhl8

Gene set: Genes Up-Regulated In HD Markers In Human Fibroblasts GSE45516
Study: GSE45516
